Gene list: CPC006 HCC15 6H-b675700.cdx-0.04
Species: Homo sapiens
Database: Enrichr library LINCS L1000 Chem Pert
Set type: genes differentially expressed after treatment with a drug or compound
Resource: https://clue.io/

Up-regulated or higher (86):
POLR3F, PHGDH, GABPB1, GAPDH, MAP2K3, RREB1, SLC38A7, SLC22A1, SNAPC3, PLXNB1, PLSCR2, ITCH, NQO2, IGSF9B, KDELR2, NBR1, SPPL2B, VEGFA, SPINK2, ARID4B, KCND3, KLF9, UBR7, YME1L1, RNASEH2A,
NREP, PPP1R14B, MEIS3P1, HUS1, FOXC2, CLIP1, AGO2, NCR3, RIMS2, ASRGL1, PODXL, PGAM1, ATP2C1, IGHM, RPL31, PRX, PGGT1B, SLC38A6, SRPK3, C5, SLC29A1, FSD1, ATP2B2, SOD2, RPA1,
TM4SF1, NR0B2, RFC2, NEU2, SSTR3, CALM3, ELAC2, LOXL2, SLC27A3, PRPF18, HSP90B1, CCL25, NPEPL1, RFX1, PLPBP, SLC17A2, BAZ2A, TAF4, SLC3A2, PTPRC, SLC30A10, NR0B1, MARS1, OR7A5, MTMR7,
BSPRY, SRC, ZNF586, PLXDC1, DICER1, RFPL2, IL16, AURKA, MAP2K2, MT1G, SERPINB13

Down-regulated or lower (50):
AP2S1 HLTF CDKN2D SPAG7 HCN2 HEBP1 BHLHE40 HCG4B CDV3 ASAP3 ALPL H3C11 B4GALT7 CCDC33 FOXG1 ARHGAP33 ADA DDX3X RMC1 TOP2A ARHGAP25 ATF4 FMO2 CREB1 BABAM2
CRYGC CHD7 AKT1 CCDC40 CAPNS1 HSD17B12 ASF1B ATRX CACNB1 ADAMTS7 HDAC6 LPAR2 EIF5A WDR26 SLC37A4 HLF GGA1 BBX AP3D1 ATP6V1C1 CIB2 ATP6V0C PIK3R4 GYS1 CAPRIN1
